Organism: Mus musculus
Source: Enrichr library RNAseq Automatic GEO Signatures Mouse
Set type: genes differentially expressed between conditions of a GEO RNA-seq study

Up-regulated or higher (250):
Abca3, Ackr1, Ackr3, Adamts15, Adamts16, Add2, Adgrg1, Alas2, Angptl1, Ano1, Anpep, Aoc2, Apcdd1, Aqp1, Arhgef10, Aspn, Axl, Bcl6, Bcor, Bcr, Bglap, Bglap2, Bhlhe40, Btg2, C1qtnf1,
C5ar1, Ca2, Cadm4, Camkv, Capn5, Cast, Cdkn1a, Cdr2l, Cebpd, Cgnl1, Chd9, Chn1, Chrna4, Chst1, Chst3, Clec16a, Col14a1, Col15a1, Col3a1, Col5a1, Col5a2, Coro2b, Cplx1, Cpz, Creb3l1,
Csf1, Ctse, Cx3cl1, Daam2, Dab2, Ddit4, Dgkq, Dip2a, Dkk3, Dok4, Dpysl3, Dusp3, Dzip1, Efcc1, Egln1, Egr1, Ehd2, Lbp, Eif1a, Eln, Emilin2, Engase, Enpep, Epb41l3, Errfi1,
Esr1, Ezr, Faim2, Fam20a, Fam53b, Fcgr3, Fgf2, Fhdc1, Fmnl1, Fndc1, Fos, Fosl2, Foxo3, Fyn, G6pdx, Galnt16, Gap43, Garre1, Gas6, Gas7, Gfap, Gfra3, Gigyf2, Glis2, Gpm6a,
Gpr37l1, Gprc5b, Gria3, Grk5, Gypc, H1f3, H2ac12, H2ac13, H2ac7, Has1, Hcn2, Heatr5b, Helz2, Hemgn, Heyl, Hmga1, Hmox1, Homer2, Hspa1a, Hspa1b, Hspa8, Icam1, Id2, Ifitm3, Igf1,
Igfbp4, Il1r1, Il33, Il34, Inpp5a, Insc, Insyn1, Iqsec2, Islr2, Itgb3, Itih5, Jun, Kcnk1, Kcnn3, Kdm3a, Kdm6b, Kel, Lamc1, Loxl2, Lpin3, Ly6e, Mamdc2, Man1c1, Mapk8ip1, Mapkbp1,
Medag, Mfap4, Mindy2, Mmachc, Mmp15, Mmp3, Mndal, Mpo, Ms4a3, Mvb12b, Myadm, Mylk, Myof, Myrip, Ncstn, Ndrg4, Nefh, Nefl, Nfasc, Nfatc1, Nfatc2, Niban1, Nkd2, Nrarp, Ogn,
Olfml2b, P2rx1, Pacs2, Palmd, Pax9, Pcdhga10, Pcna-ps2, Pcolce, Pik3c2b, Pkp4, Pld2, Plekha2, Plekhb2, Plpp3, Ccn3, Postn, Prkcd, Prrx1, Prtn3, Psme3, Psrc1, Ptgfrn, Rab40b, Rgs4, Rhd,
Rhoj, Rhou, Zfp36, Rpe, Rps12, Samd4, Scara5, Scg3, Sema3e, Serpina3n, Serpine1, Serpinf1, Sfrp1, Sh3pxd2b, Shc1, Shc2, Sirpa, Ski, Slc1a4, Slc36a1, Slc38a1, Slc4a1, Smad3, Socs3, Spns2,
Sptb, Stmn3, Susd6, Tead2, Thbs4, Tm7sf3, Tmem229b, Tmprss5, Tnc, Tnfaip2, Tppp, Trak2, Trib2, Trib3, Trp53inp2, Tspan15, Tubb4a, Unc93b1, Usp22, Uts2r, Wdfy3, Wipf1, Zfp423, Zfp521, Zfp664

Down-regulated or lower (250):
1700128F08Rik, 3000002C10Rik, 4930474N05Rik, 4930529C04Rik, 9130008F23Rik, A330017A19Rik, Acot1, Actg2, Adamts14, Adra2c, Aifm1, Aknad1, Alkbh1, Dao, Apof, Arpp21, Asb18, Asphd1, Atp5f1e, Atp5mc2, Atp5me, Bambi, Batf3, Bcl7a, Bmp7,
Brip1, C920009B18Rik, Ca12, Carf, Catspere2, Cbr4, Ccdc180, Ccdc80, Ccn5, Cd300a, Cdh10, Cenpi, Cenpp, Chrdl1, Cidea, Clcn5, Col25a1, Col9a2, Col9a3, Coq8a, Cox5b, Cryl1, Cxcr2, Cyp2j13, Cyp2j6,
D430041D05Rik, D830030K20Rik, Dcaf17, Dcdc2a, Dcdc5, Ddc, Defb42, Dgcr6, Dhdh, Dlx5, Dmgdh, Dpp10, Dtnb, Dtymk, E030030I06Rik, Ecrg4, Eif3s6-ps4, Emilin1, Fam185a, Fancc, Fau, Fbln7, Fcer2a, Fgf6, Fkbp6,
Flvcr2, Fndc3a, Foxa3, Fxyd2, G430049J08Rik, Gca, Gm10134, Gm10643, Gm10705, Gm11952, Gm11962, Gm14900, Gm14917, Gm15823, GM17374, Gm18829, GM20388, Gm20537, Gm26566, Gm28330, Gm28844, Gm29000, GM43738, Gm4724, Gm5617,
Gm6085, Gm6211, Gm7609, Gm8893, Gm9776, Gm9881, Gper1, Grb14, Grik4, Grtp1, Hal, Hddc2, Hemk2, Hyi, Ift80, Ihh, Iigp1c, Il17b, Il17rb, Il1rapl1, Impa2, Isoc2b, Itgb6, Kcns1, Kif14,
Klhl31, Lingo1, Lpar4, Lrtm1, Mall, Matn3, Matn4, Mcoln2, Mdfi, Mdga2, Mga, Mlh1, Mrm3, Mrpl27, Mrps16, Mrps6, Ms4a4b, Mtfp1, Mxd3, Naa10, Ncmap, Ndufa12-ps, Ndufa3, Ndufa5, Ndufb5,
Ndufb8, Ndufs6, Neurl1b, Nrf1, Nim1k, Nkx1-2, Nmd3, Nrgn, Nudt6, Oaz3, Mia, Oxt, Pak3, Pals2, Panx3, Pate13, Pcdhb13, Pcolce2, Pde6h, Pdk4, Penk, Pet100, Pfas, Phb1, Pi15,
Pi16, Pitpnc1, Pitx1, Pkdcc, Pmvk, Pop5, Ppa1, Prkg2, Prss50, Pth1r, R3hdml, Rangrf, Rdh12, Rnaset2a, RP24-156K15.3, Rps12-ps3, Rps23rg1, Rps27, Rspo4, Rttn, Runx3, Sass6, Scn4b, Scube2, Serpina1a,
Serpina1d, Sez6, Shisa4, Slc13a5, Slc22a3, Slc25a20, Slc35b2, Slc35d1, Slc35e3, Slc38a4, Slc44a2, Smim5, Snorc, Snrpg, Sost, Spc24, Sptlc2, St8sia1, St8sia2, Steap1, Sumf2, Syt8, Sytl2, Tcf7l2, Tgfb2,
Thap6, Tigd4, Timm13, Tma16, Tma7, Tmed1, Tmem101, Tmem120a, Tmem205, Tmie, Tomm7, Tspan13, Ttll3, Uba52, Ucma, Unc5c, Uqcrq, Vit, Vps50, Wnt4, Wnt5b, Xlr3b, Zfp1007, Zfp949, Znrd2

Set: Intervertebral Discs Isolated Adgrg6-Deficient GSE128402 1
Study: GSE128402
